Gene set: CPC005 A549 6H-etoposide-10.0
Species: Homo sapiens
Database: Enrichr library LINCS L1000 Chem Pert
Set type: genes differentially expressed after treatment with a drug or compound
Resource: https://clue.io/

Up-regulated or higher (54):
IGF1R, ART3, ZNF84, ATP8B2, NOP14-AS1, ZZEF1, WASHC3, ILK, P4HTM, DYRK2, DAG1, CDK18, AP2S1, DYRK1B, JMJD7, PRSS23, DDB2, GNL3L, ARL4A, KLK13, CENPN, DDIT4, B3GALT4, STXBP1, FOXC2,
ENTPD4, NRG1, ELAVL2, ZNF839, COMMD8, ENC1, IGHM, CCDC30, CARD8, NOS3, SND1-IT1, MAPRE3, SEC22B, AQP1, LIG3, CNPPD1, NPAS2, ARID4B, NR1H2, CCDC177, ZNF83, APOE, CD84, ZNF821, DGCR6L,
UBE2C, ERAP1, ZZZ3, AKAP13

Down-regulated or lower (86):
CTNND2 ZNF79 AMZ2 H2AC8 CRB1 BLOC1S1 UBE2J1 ANKRD27 TFDP1 H2AZ2 SLC30A3 CIC PSME2 ZNHIT2 BABAM2 GAR1 CLN3 MYO10 CCZ1 HROB ENOPH1 COL5A1 RPN1 NENF ARMC8
EFCAB11 CGGBP1 CD84 EPAS1 GPATCH3 ERI2 EIF4G1 ATP5MJ ZNF783 EIF2B3 HESX1 CD86 BLNK NPR2 GTF2A1 CYP2D6 ERAP1 ZNF787 AOX1 ANKRD36BP2 ZNHIT6 ZNHIT3 MYL9 GFI1B ANP32E
CASKIN2 ZC2HC1C CCL5 COL4A6 CNIH1 CD81 ASB1 OXCT1 BUB1B GPR25 PARP2 TMEM248 ARHGEF40 MAMLD1 ATM COMT APAF1 SFI1 ELMO1 CDH18 GCAT ACTB GRK3 CLDN9 BTN3A1
GTF2E2 APEH CD47 EHMT1 DAXX STAT5B EP300 DENR EGFR ANKRD12 ODAD2
